Gene list: estrone-4993
Species: Homo sapiens
Database: Harmonizome dataset CMAP Signatures of Differentially Expressed Genes for Small Molecules
Set type: small molecule perturbation
Association: gene-small molecule associations by differential expression of gene following small molecule perturbation
Measurement: gene expression by microarray

Increased expression (99):
- LIME1 (Lck interacting transmembrane adaptor 1)
- ANKRD2 (ankyrin repeat domain 2)
- RDH8 (retinol dehydrogenase 8)
- GEM (GTP binding protein overexpressed in skeletal muscle)
- NFASC (neurofascin)
- DDR1-DT (DDR1 divergent transcript)
- TNS1 (tensin 1)
- YIPF4 (Yip1 domain family member 4)
- NOP16 (NOP16 nucleolar protein)
- ELOVL2 (ELOVL fatty acid elongase 2)
- LOC100127972
- ERG (ETS transcription factor ERG)
- KIDINS220 (kinase D interacting substrate 220)
- EXD3 (exonuclease 3'-5' domain containing 3)
- PCDH17 (protocadherin 17)
- NABP1 (nucleic acid binding protein 1)
- CNTFR (ciliary neurotrophic factor receptor)
- XYLB (xylulokinase)
- MAGOH2P (mago homolog 2, pseudogene)
- TMEM53 (transmembrane protein 53)
- GRIK5 (glutamate ionotropic receptor kainate type subunit 5)
- EGR3 (early growth response 3)
- KLF12 (KLF transcription factor 12)
- ARR3 (arrestin 3)
- S100A8 (S100 calcium binding protein A8)
- CALB2 (calbindin 2)
- AFF1 (ALF transcription elongation factor 1)
- NXPE4 (neurexophilin and PC-esterase domain family member 4)
- RNF126P1 (ring finger protein 126 pseudogene 1)
- ZSCAN12 (zinc finger and SCAN domain containing 12)
- CFAP410 (cilia and flagella associated protein 410)
- VHL (von Hippel-Lindau tumor suppressor)
- SUPT20H (SPT20 homolog, SAGA complex component)
- GABRA2 (gamma-aminobutyric acid type A receptor subunit alpha2)
- RUNX1 (RUNX family transcription factor 1)
- LOX (lysyl oxidase)
- ARTN (artemin)
- SEMA3B (semaphorin 3B)
- LIF (LIF interleukin 6 family cytokine)
- ACSBG1 (acyl-CoA synthetase bubblegum family member 1)
- GFI1 (growth factor independent 1 transcriptional repressor)
- N4BP2L1 (NEDD4 binding protein 2 like 1)
- MYL11 (myosin light chain 11)
- PTPN21 (protein tyrosine phosphatase non-receptor type 21)
- XAF1 (XIAP associated factor 1)
- XIST (X inactive specific transcript)
- ATXN3 (ataxin 3)
- SARM1 (sterile alpha and TIR motif containing 1)
- NT5M (5',3'-nucleotidase, mitochondrial)
- IL1B (interleukin 1 beta)
- PLEC (plectin)
- STATH (statherin)
- HSD17B14 (hydroxysteroid 17-beta dehydrogenase 14)
- TRIM15 (tripartite motif containing 15)
- NPPA (natriuretic peptide A)
- H1-6 (H1.6 linker histone, cluster member)
- TLR5 (toll like receptor 5)
- IRF2BP1 (interferon regulatory factor 2 binding protein 1)
- IL2RB (interleukin 2 receptor subunit beta)
- GJB3 (gap junction protein beta 3)
- RTEL1 (regulator of telomere elongation helicase 1)
- OR2B6 (olfactory receptor family 2 subfamily B member 6)
- ERN1 (endoplasmic reticulum to nucleus signaling 1)
- NCKIPSD (NCK interacting protein with SH3 domain)
- IRS2 (insulin receptor substrate 2)
- XPNPEP1 (X-prolyl aminopeptidase 1)
- PTPN1 (protein tyrosine phosphatase non-receptor type 1)
- CAPN9 (calpain 9)
- SLCO1A2 (solute carrier organic anion transporter family member 1A2)
- MID1 (midline 1)
- IGFBP5 (insulin like growth factor binding protein 5)
- UGT2B15 (UDP glucuronosyltransferase family 2 member B15)
- IFNA14 (interferon alpha 14)
- TOP3B (DNA topoisomerase III beta)
- DAGLA (diacylglycerol lipase alpha)
- CA6 (carbonic anhydrase 6)
- CDKL1 (cyclin dependent kinase like 1)
- SEC14L4 (SEC14 like lipid binding 4)
- IGFBP6 (insulin like growth factor binding protein 6)
- DOK2 (docking protein 2)
- VPS9D1 (VPS9 domain containing 1)
- PNMA8A (PNMA family member 8A)
- HSPA6 (heat shock protein family A (Hsp70) member 6)
- INO80B (INO80 complex subunit B)
- MYCN (MYCN proto-oncogene, bHLH transcription factor)
- LRRC61 (leucine rich repeat containing 61)
- LENEP (lens epithelial protein)
- MEF2D (myocyte enhancer factor 2D)
- PEX3 (peroxisomal biogenesis factor 3)
- WSCD1 (WSC domain sialate O sulfotransferase 1)
- RXRB (retinoid X receptor beta)
- PLCB1 (phospholipase C beta 1)
- DOK1 (docking protein 1)
- ZNF549 (zinc finger protein 549)
- KCND3 (potassium voltage-gated channel subfamily D member 3)
- FCAR (Fc alpha receptor)
- SLC17A4 (solute carrier family 17 member 4)
- PPFIBP2 (PPFIB scaffold protein 2)
- ING1 (inhibitor of growth family member 1)

Decreased expression (96):
ABHD14A ACTG2 AGPAT3 ANKS1A ANXA1 ATG16L1 BRINP3 CDK3 CDKN1A CEBPA CILK1 CLCF1 CLDN9 CNKSR1 CYP1A1 DHRS11 DRC8 EHHADH EPB41L5 FAM169A FBXL15 FBXW12 FKBP5 FRK FSTL3
GIT1 GLB1L2 GNB1L GPATCH2L GTF2I H2BC10 HGSNAT HIKESHI ID1 IFNAR1 INO80D IPO8 IRF6 KANSL1L KCNK15 KCNMB3 LINC00115 LSM14B LY6D MACROH2A2 MAGOHB MAP3K1 MDK MKNK2 MORC3
MRNIP MXRA7 NECTIN3 NPM3 PACS1 PARD6A PLA2G10 PLD3 PLEKHM2 PLEKHO1 PLPP2 POMT2 PROS1 PTK6 RAB5B RFTN1 RPGRIP1L RPUSD2 SKIL SLC17A5 SLC22A4 SLC27A5 SLC39A1 SLC9A1 SNAI2
SNORA21 STX1A TBL3 TCEAL1 TINF2 TMC5 TMSB15A TMUB2 TOPORS TPST2 TRAPPC6A TRPS1 TSPO UNKL VGF VWA1 XPNPEP3 ZBTB10 ZIC1 ZNF226 ZNF286A
